Organism: Homo sapiens
Source: Harmonizome dataset Tahoe Therapeutics Tahoe 100M Perturbation Atlas
Set type: drug perturbation
Association: gene-drug perturbation associations by differential expression of gene following drug perturbation
Measurement: gene expression by RNA-seq

Increased expression (100):
- IGF2 (insulin like growth factor 2)
- SAMD4A (sterile alpha motif domain containing 4A)
- DCBLD2 (discoidin, CUB and LCCL domain containing 2)
- HIVEP2 (HIVEP zinc finger 2)
- EXT1 (exostosin glycosyltransferase 1)
- ATXN1 (ataxin 1)
- PDLIM5 (PDZ and LIM domain 5)
- INTS6 (integrator complex subunit 6)
- FAM107B (family with sequence similarity 107 member B)
- PLCB1 (phospholipase C beta 1)
- GBE1 (1,4-alpha-glucan branching enzyme 1)
- ABTB2 (ankyrin repeat and BTB domain containing 2)
- ASPH (aspartate beta-hydroxylase)
- RNF213 (ring finger protein 213)
- GPC6 (glypican 6)
- VCL (vinculin)
- GRB10 (growth factor receptor bound protein 10)
- DST (dystonin)
- LPP (LIM domain containing preferred translocation partner in lipoma)
- FRMD5 (FERM domain containing 5)
- ITGAV (integrin subunit alpha V)
- GK (glycerol kinase)
- SMAD3 (SMAD family member 3)
- VMP1 (vacuole membrane protein 1)
- HPCAL1 (hippocalcin like 1)
- ANKRD1 (ankyrin repeat domain 1)
- ITGA2 (integrin subunit alpha 2)
- RIGI (RNA sensor RIG-I)
- CRIM1 (cysteine rich transmembrane BMP regulator 1)
- LIMS1 (LIM zinc finger domain containing 1)
- ARIH1 (ariadne RBR E3 ubiquitin protein ligase 1)
- GMDS (GDP-mannose 4,6-dehydratase)
- TLE4 (TLE family member 4, transcriptional corepressor)
- NABP1 (nucleic acid binding protein 1)
- MYO1E (myosin IE)
- FILIP1L (filamin A interacting protein 1 like)
- ZBTB20 (zinc finger and BTB domain containing 20)
- ARHGAP26 (Rho GTPase activating protein 26)
- KYNU (kynureninase)
- OSBPL8 (oxysterol binding protein like 8)
- TNFRSF21 (TNF receptor superfamily member 21)
- RAD51B (RAD51 paralog B)
- ZNF644 (zinc finger protein 644)
- FLNA (filamin A)
- MYO5B (myosin VB)
- PALLD (palladin, cytoskeletal associated protein)
- MBNL2 (muscleblind like splicing regulator 2)
- SP100 (SP100 nuclear body protein)
- FAT1 (FAT atypical cadherin 1)
- FMNL2 (formin like 2)
- AFF1 (ALF transcription elongation factor 1)
- SLC9A1 (solute carrier family 9 member A1)
- GLIPR1 (GLI pathogenesis related 1)
- SERTAD2 (SERTA domain containing 2)
- SLC2A3 (solute carrier family 2 member 3)
- BCAR3 (BCAR3 adaptor protein, NSP family member)
- RASA2 (RAS p21 protein activator 2)
- EIF2AK2 (eukaryotic translation initiation factor 2 alpha kinase 2)
- SPATS2L (spermatogenesis associated serine rich 2 like)
- ERN1 (endoplasmic reticulum to nucleus signaling 1)
- VCAN (versican)
- ZSWIM6 (zinc finger SWIM-type containing 6)
- DIAPH1 (diaphanous related formin 1)
- SORBS1 (sorbin and SH3 domain containing 1)
- UBAP2 (ubiquitin associated protein 2)
- FERMT2 (FERM domain containing kindlin 2)
- CSGALNACT2 (chondroitin sulfate N-acetylgalactosaminyltransferase 2)
- ADARB1 (adenosine deaminase RNA specific B1)
- MKLN1 (muskelin 1)
- ENPP1 (ectonucleotide pyrophosphatase/phosphodiesterase 1)
- PTPRN2 (protein tyrosine phosphatase receptor type N2)
- HDAC4 (histone deacetylase 4)
- PRKCA (protein kinase C alpha)
- FOXP1 (forkhead box P1)
- ASAP2 (ArfGAP with SH3 domain, ankyrin repeat and PH domain 2)
- PITPNC1 (phosphatidylinositol transfer protein cytoplasmic 1)
- ATF7IP2 (activating transcription factor 7 interacting protein 2)
- RSU1 (Ras suppressor protein 1)
- STAT1 (signal transducer and activator of transcription 1)
- LMO7 (LIM domain 7)
- GLS2 (glutaminase 2)
- MAGI2 (membrane associated guanylate kinase, WW and PDZ domain containing 2)
- FLNB (filamin B)
- SPSB1 (splA/ryanodine receptor domain and SOCS box containing 1)
- TIMP2 (TIMP metallopeptidase inhibitor 2)
- TPM1 (tropomyosin 1)
- HNRNPA2B1 (heterogeneous nuclear ribonucleoprotein A2/B1)
- BRIP1 (BRCA1 interacting DNA helicase 1)
- HIVEP1 (HIVEP zinc finger 1)
- PPARD (peroxisome proliferator activated receptor delta)
- SLC20A2 (solute carrier family 20 member 2)
- HOMER1 (homer scaffold protein 1)
- SVIL (supervillin)
- JAG1 (jagged canonical Notch ligand 1)
- MCL1 (MCL1 apoptosis regulator, BCL2 family member)
- PRELID2 (PRELI domain containing 2)
- ANXA3 (annexin A3)
- NEDD4L (NEDD4 like E3 ubiquitin protein ligase)
- RALY (RALY heterogeneous nuclear ribonucleoprotein)
- PLXDC2 (plexin domain containing 2)

Decreased expression (100):
- APOB (apolipoprotein B)
- SERPINE1 (serpin family E member 1)
- SERPINA1 (serpin family A member 1)
- GPC3 (glypican 3)
- MT2A (metallothionein 2A)
- AKAP12 (A-kinase anchoring protein 12)
- FN1 (fibronectin 1)
- HSP90B1 (heat shock protein 90 beta family member 1)
- RPS6 (ribosomal protein S6)
- ACSL4 (acyl-CoA synthetase long chain family member 4)
- ELL2 (elongation factor for RNA polymerase II 2)
- FBF1 (Fas binding factor 1)
- APOA2 (apolipoprotein A2)
- GAPDH (glyceraldehyde-3-phosphate dehydrogenase)
- TRIM26 (tripartite motif containing 26)
- HSPA5 (heat shock protein family A (Hsp70) member 5)
- ENO1 (enolase 1)
- TPT1 (tumor protein, translationally-controlled 1)
- PEG3 (paternally expressed 3)
- RPLP1 (ribosomal protein lateral stalk subunit P1)
- RRBP1 (ribosome binding protein 1)
- A2M (alpha-2-macroglobulin)
- TM4SF1 (transmembrane 4 L six family member 1)
- RPS19 (ribosomal protein S19)
- AHSG (alpha 2-HS glycoprotein)
- TIMP1 (TIMP metallopeptidase inhibitor 1)
- FTL (ferritin light chain)
- FNDC3B (fibronectin type III domain containing 3B)
- ZMYND8 (zinc finger MYND-type containing 8)
- RPL11 (ribosomal protein L11)
- APOE (apolipoprotein E)
- TF (transferrin)
- EML4 (EMAP like 4)
- SCD (stearoyl-CoA desaturase)
- RPL35A (ribosomal protein L35a)
- RPL34 (ribosomal protein L34)
- RPS24 (ribosomal protein S24)
- RPL23 (ribosomal protein L23)
- VPS54 (VPS54 subunit of GARP complex)
- HSP90AB1 (heat shock protein 90 alpha family class B member 1)
- RPS8 (ribosomal protein S8)
- TMEM123 (transmembrane protein 123)
- EIF3A (eukaryotic translation initiation factor 3 subunit A)
- ITIH2 (inter-alpha-trypsin inhibitor heavy chain 2)
- IGFBP1 (insulin like growth factor binding protein 1)
- RBM39 (RNA binding motif protein 39)
- RPL31 (ribosomal protein L31)
- SERPINA3 (serpin family A member 3)
- SPTBN1 (spectrin beta, non-erythrocytic 1)
- CP (ceruloplasmin)
- TFPI (tissue factor pathway inhibitor)
- RPS12 (ribosomal protein S12)
- AMBP (alpha-1-microglobulin/bikunin precursor)
- TMSB10 (thymosin beta 10)
- STAU1 (staufen double-stranded RNA binding protein 1)
- ERRFI1 (ERBB receptor feedback inhibitor 1)
- HSPD1 (heat shock protein family D (Hsp60) member 1)
- RPS27A (ribosomal protein S27a)
- CFB (complement factor B)
- RPL5 (ribosomal protein L5)
- PTTG1IP (PTTG1 interacting protein)
- HNRNPU (heterogeneous nuclear ribonucleoprotein U)
- C3 (complement C3)
- CANX (calnexin)
- RPL37A (ribosomal protein L37a)
- UBE2D2 (ubiquitin conjugating enzyme E2 D2)
- PLOD2 (procollagen-lysine,2-oxoglutarate 5-dioxygenase 2)
- SCAF11 (SR-related CTD associated factor 11)
- SDC4 (syndecan 4)
- PDIA3 (protein disulfide isomerase family A member 3)
- APOA1 (apolipoprotein A1)
- ROBO1 (roundabout guidance receptor 1)
- RPL19 (ribosomal protein L19)
- JMJD1C (jumonji domain containing 1C)
- RPS29 (ribosomal protein S29)
- PTMA (prothymosin alpha)
- RPL12 (ribosomal protein L12)
- LOC112694756 (uncharaterized LOC112694756)
- RPL26 (ribosomal protein L26)
- RPLP2 (ribosomal protein lateral stalk subunit P2)
- H1-0 (H1.0 linker histone)
- MDM2 (MDM2 proto-oncogene)
- KDM3A (lysine demethylase 3A)
- ARL6IP1 (ARL6 interacting reticulophagy regulator 1)
- SELENOP (selenoprotein P)
- S100A9 (S100 calcium binding protein A9)
- CPE (carboxypeptidase E)
- WDR45B (WD repeat domain 45B)
- MATR3 (matrin 3)
- CALR (calreticulin)
- RPS23 (ribosomal protein S23)
- GNAS (GNAS complex locus)
- PRAG1 (PEAK1 related, kinase-activating pseudokinase 1)
- RPLP0 (ribosomal protein lateral stalk subunit P0)
- SLC38A1 (solute carrier family 38 member 1)
- RPS21 (ribosomal protein S21)
- PGK1 (phosphoglycerate kinase 1)
- NIPBL (NIPBL cohesin loading factor)
- UBC (ubiquitin C)
- GCC2 (GRIP and coiled-coil domain containing 2)

Set: Docetaxel_HepG2/C3A
Docetaxel perturbation in HepG2/C3A cell line (Tahoe Therapeutics)
